14d VPA
Rattus norvegicus, Enrichr library TG GATES 2020

Set type: genes differentially expressed in rat or human cells and tissues after a compound
Resource: https://toxico.nibiohn.go.jp/english/

Genes (86):
Acat1, Acmsd, Acot2, Acsf2, Acsm3, Acsm5, Agxt2, Aig1, Aldh1a1, Apoa4, Atosa, Atp8a1, Bdh2, Ccna2, Ccnb1, Cdk14, Cdkn3, Crot, Cryl1, Cyp4a1, Cyp4a8, Cyp51, Decr1, Dpp8, Ech1,
Eci1, Ehhadh, Esrrg, Fabp5, Fhip2a, GM4961, Golim4, Gpam, Gpr146, H6pd, Hamp, Hmmr, Hsd17b7, Hspb1, Hsph1, Idi1, Igfbp3, Inhba, Kif20a, LOC100912602, Lox, Lrp3, Luc7l1, Mfhas1, Mpeg1,
Msmo1, Mt2, Ncald, Olr59, Otub2, Pdgfrb, Per2, Pf4, Phlda3, Pilra, Pnpla3, Ptprs, Rcan2, Sbspon, Scrn1, Secisbp2l, Serpina7, Slc27a5, Slc35c2, Slc39a10, Slc3a1, Slc43a1, Spin2b, Sppl2a, Sqle,
Tmem135, TMEM170, Tmem184c, Trim2, Ttpal, Tusc3, Tyw1, Uri1, Vegfb, Vnn1, Wipi1
